# IL5RA

Organism: Homo sapiens
Source: Harmonizome dataset LINCS L1000 CMAP CRISPR Knockout Consensus Signatures
Set type: gene perturbation
Association: gene-gene associations by differential expression of gene A following perturbation of gene B
Measurement: gene expression by L1000 assay

interleukin 5 receptor, alpha. The protein encoded by this gene is an interleukin 5 specific subunit of a heterodimeric cytokine receptor. The receptor is comprised of a ligand specific alpha subunit and a signal transducing beta subunit shared by the receptors for interleukin 3 (IL3), colony stimulating factor 2 (CSF2/GM-CSF), and interleukin 5 (IL5). The binding of this protein to IL5 depends on the beta subunit. The beta subunit is activated by the ligand binding, and is required for the biological activities of IL5. This protein has been found to interact with syndecan binding protein (syntenin), which is required for IL5 mediated activation of the transcription factor SOX4. Several alternatively spliced transcript variants encoding four distinct isoforms have been reported. [provided by RefSeq, Jul 2011] (NCBI Entrez Gene Database, 3568)

Increased expression (249):
MAGEA3 ENPP2 PTGS2 ASS1 CD40 SSBP2 CP ARNT2 BTG3 TFRC ANPEP AKR1C3 DAAM2 MDK WT1 CXCL10 FIS1 EVI2A SERPINA1 MAGEA12 ETNK1 SAMSN1 H2AC6 TM4SF4 CTSZ
XIC CYP1B1 SULT1C2 SIRT3 KRT19 PEX2 CPB1 PDCD10 RGCC MRPS30 JCHAIN MBOAT7 CAPZA2 PLA2G4A ISYNA1 AMDHD2 APOBEC3G DEPTOR SPON1 PPFIA1 PNOC LGALS4 MECOM ATP6V1C1 SELENBP1
H1-2 ZDHHC6 MET CDKN2C ASPH EXT1 PIR FGFR2 CA2 H2BC12 MARCHF8 FGG CREM GBA1LP SNAP25 ADIRF CD69 ENY2 TP53I3 CHIC2 TMEM135 CHN2 CD38 CD55 CXCL13
SHC1 PDCD6 PBK TES PTK2 CYBRD1 MED28 CKS2 SKP2 CHN1 HOXD1 REG1A FTH1 TPBG ZBTB35 KCNN3 XCL1 GRB7 SPINK1 BMP4 BAG2 FBXO11 CCL4 CD2AP GPR88
SLC30A1 MAGEA1 UPP1 TMEM70 SI FASTKD3 MUC16 CBX1 PPP1R16B TRAM1 LY96 SLC7A7 PAEP GSTA1 NPTX2 ABCC4 SUPV3L1 HMGN3 C2CD5 IL1R1 PSMC6 HAPLN1 ARL4A PCK1 GBP2
IL1R2 ARMC1 NECTIN3 RYBP HSPB1 DPYSL4 SERPINB9 SPC25 FBN2 MXI1 TYMP TWF1 HILPDA SNAP29 TMEM14A ABHD3 PELO PLCL2 SSX1 PRKCI ANXA4 RMDN1 NR5A2 EIF5B C1D
APOB CLGN CXCL9 RNASE1 SH3TC1 DUSP2 PLK2 DPEP3 SAP30 CCL8 GAS6 KRT18 STAT3 CD209 CXCL11 CISH H1-3 RAMP1 APOC3 CPM SLC16A1 HSPE1 TRAPPC2L NXT2 HSPH1
PDLIM4 CLU NDP PCDH17 CLIC2 CGRRF1 ODC1 ACSL4 C1QB CCK RNF115 SNX13 MAT2A TMEM126B FKBP4 TMSB15A PIAS1 AKR7A3 AIM2 NEK2 ADCY1 CHAC1 PDGFC FLT1 TMEM14B
TENT4A RAD51AP1 DERL1 WTAP SST KCNK3 IL15 NFATC4 TMEM165 ATF1 STXBP6 HOXD10 TFEC TST ANKRD12 CCNG2 BCAP29 ORC1 CAV1 SLC25A46 UBE2B HOXD3 SLC38A1 IDO1 MRPL35
SRPK2 TCEA1 PLCB1 ILF2 ANGPT2 ADGRL4 UBE2E3 LYPLA1 EPS8 MAD2L1 MME HOXB2 STX6 TPTE CKS1B PDGFD PDE4A ZNF33B IFNG MOB4 PTH2R MYRF H1-4 CHMP2B

Decreased expression (250):
S100A8, S100A7, AQP3, WASHC4, FABP7, ANXA6, MAP7, S100A9, SRPX, DNAJA3, KRT1, SPRR1B, SPARC, NEBL, CALML5, GNAS, CASP2, NRN1, HOPX, NIBAN1, NFATC3, KRT6A, LCN2, CXCL14, HBB,
CSTA, TYRP1, APOD, CXCL12, RNF167, DCN, LY6D, LTF, OPHN1, ZNF91, NDRG2, TRIM16, QPCT, PDLIM3, KRT2, KRT5, SORBS1, MFAP3L, TUBB2B, IFI6, FOXC1, GLTP, MMP1, ABCA8, PEBP1,
SERPINB5, SPRR1A, TMEM45A, AZGP1, SPRR2B, IKBKE, TCN1, TNFAIP3, PPM1H, FABP4, PROM1, HACD1, PLEKHB1, PI3, ASCL1, KRT6B, TACSTD2, DDX11, FMO2, LORICRIN, DMD, MKNK2, LCP1, CST3, TMED9,
LEFTY1, COBL, KRT23, ITM2A, NFAT5, AMACR, CEACAM5, CARMIL1, HS2ST1, CELF2, ABHD2, SLC5A6, RCAN1, CSGALNACT1, RET, KRT10, SMARCD2, NPEPL1, PLBD1, ALDH1A3, GAS1, CALML3, RNASET2, ZNF652, CD74,
RELN, SLC25A37, SMAGP, SERPINB3, KLK11, RPL36, TUBB2A, KANK1, NFIB, PADI2, SVIL, IFI27, SULT2B1, LAPTM5, PCYOX1L, NPIPB3, SLC27A2, MPO, DSG1, SOX9, TRIM29, BSPRY, TARBP1, DEFB4A, POLR2I,
HNRNPL, SCNN1B, GUSBP3, DEGS1, GP1BB, HSPB8, PMP2, SYNGR3, SLURP1, NDRG4, CX3CR1, TWF2, HLA-DQA1, RPS4Y1, ARID4A, POF1B, ABCA1, DUOX1, BPHL, LYZ, SELL, DEFB1, CXCL5, PDLIM2, CHRDL1,
CD36, TP63, SERPINB4, H1-10, MICAL1, F12, FBLN5, PJA2, CLCA2, PAN2, SERPINF1, ESRP2, GPSM2, TLR4, PKP1, PTPRN2, LIMCH1, GMDS, HAL, KBTBD11, TENT5A, ABLIM1, SEMA5A, KCNAB2, PTPRZ1,
WWTR1, CST7, LGR5, SPRY2, NCALD, IVL, AKAP12, FSTL1, JAG1, ZMAT3, GPX2, ATP10B, MYO6, MARCKS, TRPM4, NR2F2, ARG1, ELANE, KLK10, TNNC1, IL32, PTCH1, SCD5, C7, CFD,
KRT15, MMP7, RNASE3, CRYAB, CLTB, SLC15A2, DPEP1, EPB41L4B, SRC, KLHDC8A, NMRK1, HOMER3, ENGASE, ITGA6, CYTL1, KYNU, GLDC, FGFBP1, LAMA2, THBS4, DPYSL3, TSPYL5, PDZK1IP1, TARP, ARHGEF6,
ZNF264, CEACAM6, CD82, KLK12, ZIC1, NUP210, EIF5A, NAV2, HLA-A, SOSTDC1, FHOD3, CAPNS1, S100B, TBC1D4, MYH11, ECM1, CARHSP1, PRG2, TSPO, CST1, LMCD1, SCGB2A2, MSRB2, CYP39A1, ZNF750

Link: https://ncbi.nlm.nih.gov/gene/3568
